Organism: Homo sapiens
Source: Harmonizome dataset Tahoe Therapeutics Tahoe 100M Perturbation Atlas
Set type: drug perturbation
Association: gene-drug perturbation associations by differential expression of gene following drug perturbation
Measurement: gene expression by RNA-seq

Increased expression (100):
- PLCB1 (phospholipase C beta 1)
- HIVEP2 (HIVEP zinc finger 2)
- MYH9 (myosin heavy chain 9)
- HSP90AB1 (heat shock protein 90 alpha family class B member 1)
- SPTBN1 (spectrin beta, non-erythrocytic 1)
- ASPH (aspartate beta-hydroxylase)
- RPL3 (ribosomal protein L3)
- MACF1 (microtubule actin crosslinking factor 1)
- ATXN1 (ataxin 1)
- AKAP12 (A-kinase anchoring protein 12)
- SAMD4A (sterile alpha motif domain containing 4A)
- ITGA2 (integrin subunit alpha 2)
- GBE1 (1,4-alpha-glucan branching enzyme 1)
- VEGFA (vascular endothelial growth factor A)
- FMNL2 (formin like 2)
- MDM2 (MDM2 proto-oncogene)
- RPS2 (ribosomal protein S2)
- PCBP2 (poly(rC) binding protein 2)
- ACSL5 (acyl-CoA synthetase long chain family member 5)
- TF (transferrin)
- AGAP1 (ArfGAP with GTPase domain, ankyrin repeat and PH domain 1)
- USP47 (ubiquitin specific peptidase 47)
- TNS1 (tensin 1)
- EEF1A1 (eukaryotic translation elongation factor 1 alpha 1)
- SVIL (supervillin)
- DTNA (dystrobrevin alpha)
- SET (SET nuclear proto-oncogene)
- KMT2E (lysine methyltransferase 2E (inactive))
- ANO6 (anoctamin 6)
- ACTR3 (actin related protein 3)
- NFE2L1 (NFE2 like bZIP transcription factor 1)
- CTNND1 (catenin delta 1)
- DCBLD2 (discoidin, CUB and LCCL domain containing 2)
- FLNB (filamin B)
- SFPQ (splicing factor proline and glutamine rich)
- LCOR (ligand dependent nuclear receptor corepressor)
- HSPH1 (heat shock protein family H (Hsp110) member 1)
- DSPP (dentin sialophosphoprotein)
- ZNF292 (zinc finger protein 292)
- HSP90AA1 (heat shock protein 90 alpha family class A member 1)
- PDLIM5 (PDZ and LIM domain 5)
- FHIP1A (FHF complex subunit HOOK interacting protein 1A)
- SMAD3 (SMAD family member 3)
- GMDS (GDP-mannose 4,6-dehydratase)
- RAD51B (RAD51 paralog B)
- ATP2B1 (ATPase plasma membrane Ca2+ transporting 1)
- ASAP1 (ArfGAP with SH3 domain, ankyrin repeat and PH domain 1)
- MLLT10 (MLLT10 histone lysine methyltransferase DOT1L cofactor)
- PLEC (plectin)
- KYNU (kynureninase)
- FOXP1 (forkhead box P1)
- HPCAL1 (hippocalcin like 1)
- HNRNPA1 (heterogeneous nuclear ribonucleoprotein A1)
- EXOC6B (exocyst complex component 6B)
- SLC41A2 (solute carrier family 41 member 2)
- NRIP1 (nuclear receptor interacting protein 1)
- ABCD3 (ATP binding cassette subfamily D member 3)
- CCNL1 (cyclin L1)
- GSE1 (Gse1 coiled-coil protein)
- EIF4B (eukaryotic translation initiation factor 4B)
- APLP2 (amyloid beta precursor like protein 2)
- WNK1 (WNK lysine deficient protein kinase 1)
- PTPRN2 (protein tyrosine phosphatase receptor type N2)
- ARID1B (AT-rich interaction domain 1B)
- DOCK5 (dedicator of cytokinesis 5)
- ADAM17 (ADAM metallopeptidase domain 17)
- PAPOLA (poly(A) polymerase alpha)
- CCNY (cyclin Y)
- BCAR3 (BCAR3 adaptor protein, NSP family member)
- JAG1 (jagged canonical Notch ligand 1)
- NPM1 (nucleophosmin 1)
- KDM4C (lysine demethylase 4C)
- ADARB1 (adenosine deaminase RNA specific B1)
- MYO5B (myosin VB)
- NCKAP1 (NCK associated protein 1)
- PLOD2 (procollagen-lysine,2-oxoglutarate 5-dioxygenase 2)
- SORBS1 (sorbin and SH3 domain containing 1)
- BRD2 (bromodomain containing 2)
- KIF1B (kinesin family member 1B)
- EIF4G2 (eukaryotic translation initiation factor 4 gamma 2)
- RICTOR (RPTOR independent companion of MTOR complex 2)
- TNIP1 (TNFAIP3 interacting protein 1)
- ZFC3H1 (zinc finger C3H1-type containing)
- RASA2 (RAS p21 protein activator 2)
- DENND1A (DENN domain containing 1A)
- AFDN (afadin, adherens junction formation factor)
- RPS18 (ribosomal protein S18)
- PCCA (propionyl-CoA carboxylase subunit alpha)
- INSIG2 (insulin induced gene 2)
- EIF5 (eukaryotic translation initiation factor 5)
- CRIM1 (cysteine rich transmembrane BMP regulator 1)
- NFKB1 (nuclear factor kappa B subunit 1)
- CHST15 (carbohydrate sulfotransferase 15)
- HUWE1 (HECT, UBA and WWE domain containing E3 ubiquitin protein ligase 1)
- RBM19 (RNA binding motif protein 19)
- C3 (complement C3)
- HNRNPA3 (heterogeneous nuclear ribonucleoprotein A3)
- MAGI2 (membrane associated guanylate kinase, WW and PDZ domain containing 2)
- TPM3 (tropomyosin 3)
- ITCH (itchy E3 ubiquitin protein ligase)

Decreased expression (100):
- SERPINE1 (serpin family E member 1)
- IGF2 (insulin like growth factor 2)
- GAPDH (glyceraldehyde-3-phosphate dehydrogenase)
- TPT1 (tumor protein, translationally-controlled 1)
- TM4SF1 (transmembrane 4 L six family member 1)
- APOA2 (apolipoprotein A2)
- FN1 (fibronectin 1)
- GPC3 (glypican 3)
- ACSL4 (acyl-CoA synthetase long chain family member 4)
- NKD1 (NKD inhibitor of Wnt signaling pathway 1)
- EGR1 (early growth response 1)
- APOB (apolipoprotein B)
- VCL (vinculin)
- NPAS2 (neuronal PAS domain protein 2)
- RPS24 (ribosomal protein S24)
- TIMP1 (TIMP metallopeptidase inhibitor 1)
- LMCD1 (LIM and cysteine rich domains 1)
- RPL35A (ribosomal protein L35a)
- GPAM (glycerol-3-phosphate acyltransferase, mitochondrial)
- SLC6A14 (solute carrier family 6 member 14)
- SERPINA1 (serpin family A member 1)
- CP (ceruloplasmin)
- SERPINA3 (serpin family A member 3)
- FTL (ferritin light chain)
- RPLP1 (ribosomal protein lateral stalk subunit P1)
- DLC1 (DLC1 Rho GTPase activating protein)
- RPS8 (ribosomal protein S8)
- GPC6 (glypican 6)
- RPL11 (ribosomal protein L11)
- MT2A (metallothionein 2A)
- SNTB1 (syntrophin beta 1)
- TPM4 (tropomyosin 4)
- RPL31 (ribosomal protein L31)
- MAML2 (mastermind like transcriptional coactivator 2)
- RPL34 (ribosomal protein L34)
- ATP1B1 (ATPase Na+/K+ transporting subunit beta 1)
- ITGAV (integrin subunit alpha V)
- EHBP1 (EH domain binding protein 1)
- SCD (stearoyl-CoA desaturase)
- SLC38A2 (solute carrier family 38 member 2)
- GK (glycerol kinase)
- FBF1 (Fas binding factor 1)
- ZMYND8 (zinc finger MYND-type containing 8)
- RPS27A (ribosomal protein S27a)
- STK17A (serine/threonine kinase 17a)
- ELL2 (elongation factor for RNA polymerase II 2)
- TMSB10 (thymosin beta 10)
- IER3 (immediate early response 3)
- CDH2 (cadherin 2)
- GCC2 (GRIP and coiled-coil domain containing 2)
- PTCHD4 (patched domain containing 4)
- PTPRK (protein tyrosine phosphatase receptor type K)
- VPS54 (VPS54 subunit of GARP complex)
- TNFSF14 (TNF superfamily member 14)
- TMEM123 (transmembrane protein 123)
- BMPR2 (bone morphogenetic protein receptor type 2)
- EML4 (EMAP like 4)
- NCOA7 (nuclear receptor coactivator 7)
- GDF15 (growth differentiation factor 15)
- RPL37A (ribosomal protein L37a)
- RPS23 (ribosomal protein S23)
- PTTG1IP (PTTG1 interacting protein)
- SDC4 (syndecan 4)
- FTH1 (ferritin heavy chain 1)
- A2M (alpha-2-macroglobulin)
- FILIP1L (filamin A interacting protein 1 like)
- RPS14 (ribosomal protein S14)
- RACK1 (receptor for activated C kinase 1)
- IFI6 (interferon alpha inducible protein 6)
- UBE2D2 (ubiquitin conjugating enzyme E2 D2)
- PEG3 (paternally expressed 3)
- PERP (p53 apoptosis effector related to PMP22)
- TGFBI (transforming growth factor beta induced)
- HSPA5 (heat shock protein family A (Hsp70) member 5)
- OSMR (oncostatin M receptor)
- RPS29 (ribosomal protein S29)
- SOX5 (SRY-box transcription factor 5)
- SOS1 (SOS Ras/Rac guanine nucleotide exchange factor 1)
- PRAG1 (PEAK1 related, kinase-activating pseudokinase 1)
- AHSG (alpha 2-HS glycoprotein)
- RPLP2 (ribosomal protein lateral stalk subunit P2)
- PLA2G2A (phospholipase A2 group IIA)
- GNAS (GNAS complex locus)
- DOK6 (docking protein 6)
- ACTG1 (actin gamma 1)
- KPNB1 (karyopherin subunit beta 1)
- TRIM26 (tripartite motif containing 26)
- SLC38A1 (solute carrier family 38 member 1)
- APOA1 (apolipoprotein A1)
- DNAH5 (dynein axonemal heavy chain 5)
- DDX5 (DEAD-box helicase 5)
- ARL5A (ARF like GTPase 5A)
- ANKRD1 (ankyrin repeat domain 1)
- MYL12A (myosin light chain 12A)
- AMBP (alpha-1-microglobulin/bikunin precursor)
- AFF4 (ALF transcription elongation factor 4)
- ISG15 (ISG15 ubiquitin like modifier)
- LRMDA (leucine rich melanocyte differentiation associated)
- RPS19 (ribosomal protein S19)
- FAM135A (family with sequence similarity 135 member A)

Set: Clonidine (hydrochloride)_HepG2/C3A
Clonidine (hydrochloride) perturbation in HepG2/C3A cell line (Tahoe Therapeutics)
